# Nelfb Nelfbfl Fl Lyz2-Cre GSE122292 1

Organism: Mus musculus
Source: Enrichr library RNAseq Automatic GEO Signatures Mouse
Set type: genes differentially expressed between conditions of a GEO RNA-seq study

Up-regulated or higher (250):
1600012H06Rik, 1700123O20Rik, 2010315B03Rik, 2610008E11Rik, 3830403N18Rik, 4833420G17Rik, 4933406P04Rik, 5730455P16Rik, AA415398, Abcc10, AC109138.1, AC149090.1, Accs, Acer3, Akap7, Aldh4a1, Ap3m2, Aplp2, Apobec1, Arl16, Arrdc3, Asic1, Atp6v1g2, AU019823, AU022252,
Baiap2, Bbs10, Bbs2, BC005537, Bnip3, C330018D20Rik, CAAA01180111.1, Card6, Carns1, Cbx4, Ccdc126, Ccdc47, Ccdc92b, Cd300a, Cd80, Cdkl3, Cdkn1b, Cdnf, Cep15, Cfap68, Chmp1b, Clec11a, Cpq, Crebl2, Csad,
Ctso, Cyb5d2, D3Ertd751e, Dapp1, Deptor, Dhdh, Dhtkd1, Dnajb9, Dnajc12, Dnajc28, Dnajc5, Dtd2, Efcab7, Eif2ak1, Eif3e, Elac1, Eme2, Enc1, Erlec1, Ermap, Ermard, Ext1, Fam222a, Fig4, Foxred2,
Gabrd, Gclc, Gdf3, Gigyf1, Ginm1, Glb1l, Glce, Glul, Gm10401, Gm13033, Gm14325, Gnpat, Golga7, Gtf2a2, Gtf2h3, H1f2, H1f3, H2ac18, H2ac19, H2ac25, H2bc4, H2bc6, H2bc8, H3c14, H3c15,
H3c4, H3f3a, H3f3b, H4c8, H4c9, Hacd3, Hexd, Homez, Hspa2, Ier5l, Ifngr1, Il13ra1, Ing1, Ipmk, Iqcc, Izumo4, Jrk, Kcnab3, Kctd21, Kiss1r, Kyat1, Ldah, Lfng, Lrrc24, Lrrc51,
Lrrc56, Lyrm2, Lyz2, Mafb, Mblac1, Mettl21a, Mfap1a, Mfap1b, Mia3, Mims2, Mknk2, Mmp27, mt-Nd6, Mtus1, Ndfip1, Nfix, Nherf1, Nipsnap2, Noxo1, Nr1d1, Nsmaf, Nt5dc2, Nuak2, Nudt16, Ormdl2,
Osbpl2, Otulinl, Pdcd4, Peli2, Pex12, Pex13, Phtf1, Pid1, Pigh, Pigw, Pik3c3, Pla2g7, Plpp6, Poglut1, Pon2, Prox2, Prrt3, Prss35, Ptdss1, Ptgr2, Ptgr3, Pts, Pttg1ip, Ramacl, Rassf3,
Rbak, Rfk, Rgs2, Rnft2, RP23-121M22.6, Rsrp1, Sat1, Sec62, Sgip1, Shpk, Sirpd, Slc18a1, Gda, Slc35a1, Nat2, Slc38a6, Slc39a11, Slc46a1, Smim10l1, Smim8, Smug1, Snupn, Snx14, Spart, Spata6l,
Sptan1, Sptlc1, Ssbp2, Ssbp3, Stpg3, Sugct, Syna, Taf12, Taf13, Tbc1d32, Tceanc, Tcp11l2, Tex261, Tfrc, Thbd, Thra, Tifab, Timm21, Tlr6, Tmem119, Tmem150a, Tmem175, Tmem209, Tmem220, Tmem260,
Tmem35b, Tmem50b, Top3b, Topors, Trappc2b, Treml1, Tspoap1, Ubac2, Usp11, Ybey, Ypel1, Ypel2, Zbtb25, Zfp1006, Zfp235, Zfp329, Zfp36l2, Zfp420, Zfp433, Zfp810, Zfp866, Zfp874a, Zfp950, Zfp974, Zfyve27

Down-regulated or lower (250):
Kifc5b, Orc1, Dcaf15, Mcm7, Wdr62, Ccne1, Zranb3, Cdk1, Mki67, Kif20a, Psat1, Serinc2, Hirip3, Kntc1, Nusap1, Hat1, Ncaph, Tipin, Stmn1, Cep128, Folr2, Mms22l, Gnb4, Melk, Kpna2,
Prim1, Cdca5, Phf19, Dcp1b, Aurkb, Osbpl10, Cdc45, Bcl2l1, Ninl, Uhrf1, Brip1, Pkmyt1, Cks1b, Igf2bp3, Limk1, Caskin2, Hsp90ab1, Prr11, Dsn1, Arhgef39, Kank2, Eme1, Chaf1b, Iqgap3, Mcm6,
Ncapd2, Brca1, Nup210, Spag5, Bub1, Haus5, Bub1b, Ctc1, Ccnf, Wbp2, Dhfr, Bdh1, Pimreg, Pcif1, Dtl, Diaph3, Pold1, Me1, Ercc6l, Bcl7a, Ahcy, Neil3, Gins2, Prps1, Rcc1,
Esco2, Cenpu, Foxm1, Wdhd1, Rad54b, Mfhas1, Mcm4, Bard1, Pask, Cit, Kif4, Apobec3, Gtse1, Cd5l, Rad18, Ttk, Plau, Kif15, Ticrr, Mcm2, Fancb, Hmmr, Traip, Mad2l1, Tuba1b,
Chtf18, Dlgap5, Tcf19, Rad51, Mastl, Slc52a3, Rhoc, Tubb4b, Ncf1, Hmgb3, Morf4l2, Ube2t, Mmp12, Shcbp1, Mras, Anln, Kif11, Wee1, Scpep1, 1700025G04Rik, Npl, Chaf1a, Tnfrsf10b, Cdca2, Kifc1,
Mybl2, Rrm1, Hells, Tacc3, Pcp4l1, Otub1, Plk1, Cenpi, Dclk2, Rnf157, Mast2, Mogs, Tedc1, Ckap2l, Kif14, Cenpn, Ndrg2, Cd81, Clspn, Ncapg, Aldoc, Rfc5, Tmc8, Aars2, Smim30,
Lrfn4, Csrp1, Cenph, Myo7a, Fen1, Ube2c, Ap1g2, Cip2a, Ccne2, Rnaseh2b, Racgap1, Jup, 4933430I17Rik, Tk1, Pld2, Ptprn, Pbk, Rpa1, Pclaf, Cfap251, BC030867, Pla2g4a, Kif2c, Miga1, Kif18b,
Hcn2, Nrm, Mcm10, Aaas, Padi4, Oip5, Ptpn3, Kif23, Lpl, Cbr2, Timeless, Aurka, Asf1b, Zfp382, Spag7, Sack1d, Hmga1, Rgs12, Nfya, Cep170b, Pola1, Fanca, Nuf2, Rangap1, Espl1,
Fanci, Cenpe, Ndc80, Nek2, Tpx2, Troap, Ezh2, BC055324, Prc1, Spc24, Exo1, Pola2, Impdh1, Polq, Gm9396, Mif4gd, Phactr1, Mthfd1, Exosc10, Alg8, Mcm3, Suv39h1, Serpinb6b, Trip13, Rad54l,
Stil, Ung, Slc20a1, Ccnb1, Ccna2, Hook2, Col18a1, Top2a, Lmnb2, H2-T10, Arhgap33, Pabpc4, Plk4, Pole, Cttn, Vac14, Med16, Ctdspl, Lig1, Fignl1, Lmnb1, Mcm5, Cdc6, Nelfb, Cdca8

Study: GSE122292
